# A-CA-04-2009(H1N1)_36Hour_None_GSE37571

Organism: Homo sapiens
Source: Harmonizome dataset GEO Signatures of Differentially Expressed Genes for Viral Infections
Set type: virus perturbation
Association: gene-virus associations by differential expression of gene following viral infection
Measurement: gene expression by microarray

Increased expression (300):
NOTCH2NLA, ISG20, B4GALNT2, SNHG7, TTC17, IFI16, NECAP1, CCL5, IFNB1, OGFOD1, ANAPC10, NUAK2, CBFB, MICB, USP30-AS1, TMEM63B, PRNP, SBDS, LMO7, LAP3, TRMT44, TICAM1, INHBA, IFIT5, SP140,
NMI, CDKN2AIP, MAP1LC3B, HHEX, UBE2K, ADRB2, OAS2, LAMP3, FA2H, NFE2L3, TMED5, CXCL11, LAT2, POGK, KLRC2, IFRD1, CH25H, PLAU, ATP6V1C2, HLA-F, PP2D1, DUSP6, CCDC59, RIGI, LOC554207,
OSBPL3, SP110, DCBLD2, TRIM22, GBP1, DEUP1, RBBP6, G3BP1, UCHL3, IKZF3, LYAR, FOSL2, HLA-J, PCGF5, HLA-DOB, INSIG2, SEMA3A, MYO1B, TMEM86B, EPSTI1, IL1A, CTSC, SPEM1, VEZF1, SLC39A14,
SH2B3, MIX23, VWA3A, FST, GARIN4, MGC16275, HLA-E, ACSL5, MT2A, MICAL2, ABL2, NCOA7, BST2, UBA5, IFNG, ZNF550, PSMD11, SARS1, STAT1, WARS1, ARL5B, ACP5, ANKRD11, DDX60L, BOLA3,
RBM18, TTTY5, DHRS2, UBQLN1, RYBP, ITGB3, SELENOT, PPP2CA, HBEGF, ZC3H12C, EREG, ZNF281, HCP5, GCNT3, S100A8, GBP4, LGALS9C, JMJD1C, C10orf90, TMEM158, CD69, MYO1G, PMCH, AIMP2, INGX,
MIMS1, POM121L8P, PICALM, SRP19, KIFBP, RNF6, NUFIP1, XDH, CTSS, PLIN4, EAF1, PPFIBP1, MSX2P1, ZNFX1, BBS10, HLA-A, LGMN, STC2, DUSP5, SLK, IFITM4P, BTG3, FGG, SIX1, GALNT13,
BCL10, LGALS9, USP4, PHLDB2, EPHA5, DNASE1L3, LMO2, TIGD1, FRMD6, AK2, AP1S2, BCCIP, SRRT, CEP135, C2orf69, TMEM109, PRKG1, SNRPN, CXCL5, PDCD2L, DYRK2, SNX31, TXN, IFI44, SOAT1,
IL22RA1, USP41P, RIPK2, HLA-B, HES1, IFI6, NR4A2, HERC5, LSM6, CD68, PYCR2, PLB1, XAF1, CHD7, SERPINB2, MMP1, DNAJA4, FXN, SAMHD1, PSMC6, RND3, CASS4, CSF3, CTRL, CSAG2,
COXFA4L3, MX2, TAP1, ZNF556, TGFA, P2RY13, TATDN1, DTX3L, RFWD3, EIF2S1, IL3RA, IDO1, AKIRIN1, LDHAL6A, AZU1, PGAM2, ANO1, BBC3, SNAI2, PTPN12, PRR5, SLC25A25, OSTM1, PPAN-P2RY11, CD22,
TSC22D2, PTX3, NUDT4, LGALS8, UBQLN2, ATF3, PDE9A, TSBP1, SAMD9L, PRKD2, PTPRZ1, POLR1F, TNFAIP3, ASAP1-IT1, GRPEL2, PHLDA1, DAPP1, SCN7A, B4GALT5, SNX9, DDR2, PHF11, BDP1, PRKCE, SPOCD1,
IFIH1, P4HA2, PGS1, PACC1, ERAP2, SEMA7A, CTSE, BIK, PRDM4, PLD6, STX17, N4BP1, PLOD3, MRPL35, MED10, CARINH, TULP2, GJD4, RFK, AP3M2, NFX1, IL1B, TRMT61A, BTN3A1, RPAP3,
ETS2, F2RL1, UPP1, AEN, PPAN, COA6, IRX5, TOP1P2, PCGF3, EIF2AK2, TSPYL4, CSF2, RANBP1, DNAJA1, RELT, CEACAM1, AREG, CAMKK2, PENK, PRND, POTEE, SAMD9, PVR, GPAT3, ZCCHC2

Decreased expression (300):
MAGT1, PDSS2, AQP5, EPS8L2, GSTA4, ITM2C, CTDSPL, SCD5, GCSH, PRKACB, ACSF2, LOC90246, ACO1, NPEPL1, TCF19, ATF7, FDPS, RETREG2, CRNDE, PPM1H, GSTM1, DMD, HAPLN1, ANXA9, PPIL6,
RBPMS2, HPS3, PLSCR4, EIF4B, HS6ST1, ARB2A, HPSE, SCIN, CETN2, CXXC4, MSL2, KLHL24, ZXDA, NAIP, H4C8, DNAI7, TSPAN8, WDR90, CYP4F3, TMEM198B, YPEL1, ARHGAP5-AS1, MYO5C, AK3, MYO18A,
VPS41, DEPTOR, GOLPH3L, ACTR6, RASSF4, AIF1L, HNRNPUL2, EPN3, ARHGEF25, ZBTB44, MMP7, H3C1, VPS52, RTN3, CBX7, FKBPL, SAPCD1, WASF1, CLDN12, NINL, EFCAB11, MRPL43, TGOLN2, CREBL2, SMIM10L2B,
SLC45A4, CRYZ, ANLN, PRIM2, ARMC10, PTPA, ESCO2, KRCC1, MGAT3, SERPINA5, TMC6, KBTBD12, CD1E, ZMAT2, NGEF, HEATR1, PTEN, CTDSP2, RCCD1, PBX1, MTA3, MIS18BP1, EEF1A1, CEMP1, RAI1,
KAT14, RRM1, HEATR5A, RABGAP1, UFL1, ELAVL4, CCPG1, DNAJC4, INPP5B, TBC1D13, IGBP1, KIAA1191, DOCK11, CD34, PHTF2, YBEY, LEF1, UPRT, ARL6IP5, NT5DC1, CDK6, FBXL4, TCF7L2, ABCD3, LY75,
PGAP4, PDCL, GNAQ, SLC34A2, CRPPA, DSC3, FUZ, CYBRD1, SEC62, KATNAL2, ATP8B3, ABCB10, SLC15A2, SNRPE, ID1, CX3CR1, CEBPD, SH3BGRL2, CHMP4B, IQCK, MELTF-AS1, SPATA20, EIF4EBP2, RAB5B, MMS19,
RASSF8, MTR, TMTC2, SIPA1L3, HHIPL2, AMOT, WARS2, GPR161, TALDO1, ZC3H11A, ARID5B, IGIP, PDK2, RAB15, PRC1, RPS14, PMEL, SLC16A2, HPS1, SPATA4, EYA2, TRIM66, RNF144B, TNFRSF1A, PEX26,
NISCH, DNMT3B, PPP1R12A, IFT80, RAP1GDS1, FBXO46, LAMP2, ADD3, STRAP, SBNO1, ANKMY2, SKAP2, UBE4A, MRPL33, PDHB, SLC25A51P1, SYCP2, TCFL5, VCF2, EIF3L, ITGAV, FBN1, ASPM, BECN1, RELL1,
PRP4K, ITM2A, CAST, LOC100133050, GALC, PLEKHS1, RPA3, LOC493754, SPAG5, SLC29A3, RPS26, UCHL1, RNF130, RPL34, CALCOCO1, SLC16A7, CFAP68, STT3B, SSR1, TOP6BL, AMPD3, MEN1, CPNE1, LOC641746, PRR15L,
MMUT, CLSTN2, MXD4, RPS3, CCDC28A, SYNE2, LIPC, XPNPEP3, SEL1L, POLH, SERPINA3, PPP1R1B, ZNF830, EEF1G, SUCLA2, MLYCD, ZBTB9, TTC21A, ST13, CEP20, ANKRD13A, CYB5D2, CLU, AGTPBP1, IFT70B,
ZBTB22, MDH1, RUNDC3B, ELMOD2, TBL1XR1, SERBP1, CSNK2A2, NSF, CDC50A, LSM3, RPSA, KRTCAP3, VIM, CEP70, FAM167A, RPL23A, ANXA1, OIP5, ZNF644, AHNAK, EIF3E, TNS3, WASHC5, AIFM1, LDAF1,
COMMD6, SEC63, SH3PXD2A, KIAA0513, RSPH1, CTNND2, NIPAL3, ETFRF1, RPS2P32, REG1CP, ATP5F1C, FAM50B, ZFYVE28, KTN1, ALAD, CHMP3, KPNB1, RPLP1, LYSMD3, TLCD4, COBLL1, EFHC1, MRE11, NNT, ANKRD20A8P

Study: GSE37571
Link: http://www.ncbi.nlm.nih.gov/geo/query/acc.cgi?acc=GSE37571
